Gene set: CPC005 A375 24H-n-formylmethionylalanine-10.0
Species: Homo sapiens
Database: Enrichr library LINCS L1000 Chem Pert
Set type: genes differentially expressed after treatment with a drug or compound
Resource: https://clue.io/

Up-regulated or higher (44):
- ABCB6 (ATP binding cassette subfamily B member 6 (LAN blood group))
- ANKRD12 (ankyrin repeat domain 12)
- ASPN (asporin)
- CALU (calumenin)
- CARD8 (caspase recruitment domain family member 8)
- CCL19 (C-C motif chemokine ligand 19)
- CCL5 (C-C motif chemokine ligand 5)
- CD81 (CD81 molecule)
- CLCNKB (chloride voltage-gated channel Kb)
- CLINT1 (clathrin interactor 1)
- CLN3 (CLN3 lysosomal/endosomal transmembrane protein, battenin)
- CLSPN (claspin)
- CYP2E1 (cytochrome P450 family 2 subfamily E member 1)
- DBH (dopamine beta-hydroxylase)
- DCAF8 (DDB1 and CUL4 associated factor 8)
- EXOSC4 (exosome component 4)
- FSD1 (fibronectin type III and SPRY domain containing 1)
- GMDS (GDP-mannose 4,6-dehydratase)
- IFRD1 (interferon related developmental regulator 1)
- IKZF1 (IKAROS family zinc finger 1)
- IL16 (interleukin 16)
- ITGB1BP1 (integrin subunit beta 1 binding protein 1)
- KCNK7 (potassium two pore domain channel subfamily K member 7)
- KDELR2 (KDEL endoplasmic reticulum protein retention receptor 2)
- MCTP1 (multiple C2 and transmembrane domain containing 1)
- MIR9-1HG (MIR9-1 host gene)
- NOX4 (NADPH oxidase 4)
- NPR1 (natriuretic peptide receptor 1)
- NQO2 (N-ribosyldihydronicotinamide:quinone dehydrogenase 2)
- PRNP (prion protein (Kanno blood group))
- PSORS1C2 (psoriasis susceptibility 1 candidate 2)
- PTBP2 (polypyrimidine tract binding protein 2)
- PTMA (prothymosin alpha)
- RNF167 (ring finger protein 167)
- RREB1 (ras responsive element binding protein 1)
- SIGLEC8 (sialic acid binding Ig like lectin 8)
- SNHG20 (small nucleolar RNA host gene 20)
- SPICE1 (spindle and centriole associated protein 1)
- SPR (sepiapterin reductase)
- TAPBPL (TAP binding protein like)
- TDRD3 (tudor domain containing 3)
- TXNRD1 (thioredoxin reductase 1)
- VAMP3 (vesicle associated membrane protein 3)
- YME1L1 (YME1 like 1 ATPase)

Down-regulated or lower (51):
- ABCA5 (ATP binding cassette subfamily A member 5)
- ACRV1 (acrosomal vesicle protein 1)
- APLNR (apelin receptor)
- ARHGAP25 (Rho GTPase activating protein 25)
- ARID1A (AT-rich interaction domain 1A)
- ATG3 (autophagy related 3)
- BEND5 (BEN domain containing 5)
- BPESC1 (blepharophimosis, epicanthus inversus and ptosis candidate 1)
- CA5BP1 (carbonic anhydrase 5B pseudogene 1)
- CAPNS1 (calpain small subunit 1)
- CD33 (CD33 molecule)
- DHX38 (DEAH-box helicase 38)
- DICER1 (dicer 1, ribonuclease III)
- DKK3 (dickkopf Wnt signaling pathway inhibitor 3)
- DOCK6 (dedicator of cytokinesis 6)
- EPB41L1 (erythrocyte membrane protein band 4.1 like 1)
- F3 (coagulation factor III, tissue factor)
- FOSL1 (FOS like 1, AP-1 transcription factor subunit)
- FZD1 (frizzled class receptor 1)
- GNAO1 (G protein subunit alpha o1)
- GPD2 (glycerol-3-phosphate dehydrogenase 2)
- GSDME (gasdermin E)
- GUCY1B1 (guanylate cyclase 1 soluble subunit beta 1)
- GUCY1B2 (guanylate cyclase 1 soluble subunit beta 2 (pseudogene))
- HCG4 (HLA complex group 4)
- LOC1720
- MELK (maternal embryonic leucine zipper kinase)
- MFNG (MFNG O-fucosylpeptide 3-beta-N-acetylglucosaminyltransferase)
- NOS2 (nitric oxide synthase 2)
- NOTCH2 (notch receptor 2)
- PLXND1 (plexin D1)
- POLR1HASP (POLR1H antisense, pseudogene)
- PYGL (glycogen phosphorylase L)
- RHOA (ras homolog family member A)
- RMC1 (regulator of MON1-CCZ1)
- TACC2 (transforming acidic coiled-coil containing protein 2)
- ZNF783 (zinc finger protein 783)
- ZNF79 (zinc finger protein 79)
- ZNF839 (zinc finger protein 839)
- ZNF84 (zinc finger protein 84)
- ZNF862 (zinc finger protein 862)
- ZNF91 (zinc finger protein 91)
- ZNF93 (zinc finger protein 93)
- ZNHIT1 (zinc finger HIT-type containing 1)
- ZNHIT2 (zinc finger HIT-type containing 2)
- ZNRF4 (zinc and ring finger 4)
- ZP2 (zona pellucida glycoprotein 2)
- ZPBP (zona pellucida binding protein)
- ZRSR2 (zinc finger CCCH-type, RNA binding motif and serine/arginine rich 2)
- ZSCAN12 (zinc finger and SCAN domain containing 12)
- ZYX (zyxin)
